Rabbits production editing knockout genome, PMC5649091 (Table2)
Homo sapiens, Enrichr library Table Mining of CRISPR Studies

Study: PMC5649091
Set type: hits from tables of published CRISPR screens

Genes (10):
APOE, CD36, GJA8, LDLR, MSTN, PHEX, RAG1, RAG2, RYR2, TYR
